Gene list: CNNM2
Organism: Homo sapiens
Source: Harmonizome dataset CM4AI KOLF21J CRISPRi Gene Perturbation Atlas
Set type: gene perturbation
Association: gene-gene perturbation associations by differential expression of gene A following perturbation of gene B
Measurement: gene expression by RNA-seq
cyclin and CBS domain divalent metal cation transport mediator 2. This gene encodes a member of the ancient conserved domain containing protein family. Members of this protein family contain a cyclin box motif and have structural similarity to the cyclins. The encoded protein may play an important role in magnesium homeostasis by mediating the epithelial transport and renal reabsorption of Mg2+. Mutations in this gene are associated with renal hypomagnesemia. Alternatively spliced transcript variants encoding multiple isoforms have been observed for this gene. [provided by RefSeq, Dec 2011] (NCBI Entrez Gene Database, 54805)

Increased expression (230):
AHNAK2, APOL6, THPO, LDLRAD2, SPINK2, ICAM4, SGCG, SERTAD4, PKD2L1, STYXL2, CACNA1S, ERVW-1, RELN, SOWAHD, ADCY4, WNT9B, AFF1, TXLNB, CCDC177, PPP1R2, GPR61, NDRG1, DNAI2, TGM4, TENT5D,
CD70, PPCDC, C22orf42, ADAM12, CEP57L1, CAPN2, SSH3, NUDT21, CABP4, TNFRSF13B, TIMD4, HGD, FOXA2, USP26, GPR52, TXNDC8, SLC26A4, ROBO4, TSGA13, UGT1A8, PDYN, TTC39A, PCDH8, LRRC10B, UBA7,
PARP10, PSCA, CRX, ACVRL1, PHYHIPL, NPIPA8, PTGER1, TSC22D1, TM4SF1, HYAL4, AIFM3, PAX4, CACNA1C, C6orf58, CEP295NL, ASB10, ADGB, GCKR, C1GALT1C1L, PLEKHG7, MAP3K4-AS1, CALHM5, CCN6, HTD2, CCDC9B,
H2AC21, GOLGA6L7, HOXC13, CSNK2A2IP, FOXC2, RTL5, ALKAL1, DUSP13B, NHERF4, PRRT1B, C17orf113, RHEX, OR52P1, H2BW2, GARIN4, GARIN1A, ARMCX5-GPRASP2, SELL, PARVG, TMCO2, OR2AT4, MSX1, CYP2F1, CLDN4, MTNR1B,
IZUMO1, SBK3, SIX2, TLR6, GDF10, IL16, SHC4, TAS1R2, PGA5, CAPN8, MTMR11, TMEM179, RASAL3, KCNT1, HRH1, PLGLB1, TMEM161B, SYNE4, ADORA3, AQP7, HSPA1L, C2orf66, KLF2, EMX2, HOXD1,
CEBPE, FNDC1, A3GALT2, ADIRF, ABCA10, RAB39A, ANKRD62, ZMYND19, HIP1, CHRFAM7A, TYR, KRT15, CCDC27, RPS27, CLEC18C, GBX1, UNC5D, CXorf58, CNGB1, GJC2, GOLGA8K, GOLGA8H, GALNTL5, OR52N4, MEPE,
POU4F2, POMT2, CHI3L2, LRRK2, PRF1, DLX2, DLX1, PRH2, SDS, CSF1R, RBBP8NL, MZB1, NUTM2A, SPINT4, CHIA, XCR1, HMX3, HEPN1, ADRA1B, ASCL1, SP8, LYZL1, GSTT2, SPDYE2B, CHRNB3,
CTDSPL, OR5A2, EBI3, ASCL3, TMEM88, SLC22A6, ABCA6, ANPEP, SP6, PSORS1C1, CHRM4, POTEF, PRDM13, ACTR3C, CYP26A1, CYSLTR1, CMTR1, RFX6, AMER3, FGF16, AQP1, ITPKA, LRRC38, ALLC, RASSF1,
EPHA10, PAWR, CCDC122, GMIP, ISM1, DLC1, RPL30, SHCBP1, CXXC5, RELCH, PDHB, CFL2, NEURL1B, CDH12, RTKN, AUTS2, MMP14, PCYT1B, WIPI1, COMMD5, RPS29, C1GALT1, SLC38A7, TP53BP1, EFTUD2,
NACC2, RNF144A, SLC48A1, BBC3, RPS6

Decreased expression (97):
- IL17RE (interleukin 17 receptor E)
- DUSP14 (dual specificity phosphatase 14)
- WDR5B (WD repeat domain 5B)
- RELL1 (RELT like 1)
- ZNF774 (zinc finger protein 774)
- SGCZ (sarcoglycan zeta)
- CNNM2 (cyclin and CBS domain divalent metal cation transport mediator 2)
- GDA (guanine deaminase)
- FLT3LG (fms related receptor tyrosine kinase 3 ligand)
- KCNAB1 (potassium voltage-gated channel subfamily A regulatory beta subunit 1)
- STYK1 (STY kinase 1)
- BEST2 (bestrophin 2)
- SMIM1 (small integral membrane protein 1 (Vel blood group))
- EIF3CL (eukaryotic translation initiation factor 3 subunit C like)
- IL17RC (interleukin 17 receptor C)
- RUMY1 (regulator of UNG2 and MKLN1 interacting yippee protein 1)
- EXOC1 (exocyst complex component 1)
- CUL1 (cullin 1)
- TTC8 (tetratricopeptide repeat domain 8)
- GNG11 (G protein subunit gamma 11)
- MAP9 (microtubule associated protein 9)
- NRBP2 (nuclear receptor binding protein 2)
- UPK2 (uroplakin 2)
- BST2 (bone marrow stromal cell antigen 2)
- NPIPB4 (nuclear pore complex interacting protein family member B4)
- SCART1 (scavenger receptor family member expressed on T cells 1)
- TMEM154 (transmembrane protein 154)
- TAPT1 (transmembrane anterior posterior transformation 1)
- FAM24B (family with sequence similarity 24 member B)
- RGN (regucalcin)
- MFAP3L (microfibril associated protein 3 like)
- ALG9 (ALG9 alpha-1,2-mannosyltransferase)
- SERAC1 (serine active site containing 1)
- ITFG1 (integrin alpha FG-GAP repeat containing 1)
- ALKBH3 (alkB homolog 3, alpha-ketoglutarate dependent dioxygenase)
- CWC25 (CWC25 spliceosome associated protein)
- NUTM2E (NUT family member 2E)
- RFWD3 (ring finger and WD repeat domain 3)
- SH2B1 (SH2B adaptor protein 1)
- ACSL5 (acyl-CoA synthetase long chain family member 5)
- SYT15B (synaptotagmin 15B)
- CFAP299 (cilia and flagella associated protein 299)
- KCNB1 (potassium voltage-gated channel subfamily B member 1)
- HES7 (hes family bHLH transcription factor 7)
- TAFA3 (TAFA chemokine like family member 3)
- PSPN (persephin)
- HJV (hemojuvelin BMP co-receptor)
- MATCAP2 (microtubule associated tyrosine carboxypeptidase 2)
- FPR3 (formyl peptide receptor 3)
- LOC390937
- GCSAM (germinal center associated signaling and motility)
- TLE6 (TLE family member 6, subcortical maternal complex member)
- KRT86 (keratin 86)
- ALPK2 (alpha kinase 2)
- ZNF804B (zinc finger protein 804B)
- KANSL3 (KAT8 regulatory NSL complex subunit 3)
- ARGFX (arginine-fifty homeobox)
- MAPK8IP2 (mitogen-activated protein kinase 8 interacting protein 2)
- TSKS (testis specific serine kinase substrate)
- RNF222 (ring finger protein 222)
- RAD9B (RAD9 checkpoint clamp component B)
- SLC47A2 (solute carrier family 47 member 2)
- TSNAXIP1 (translin associated factor X interacting protein 1)
- SV2C (synaptic vesicle glycoprotein 2C)
- ANKRD65 (ankyrin repeat domain 65)
- GATAD2A (GATA zinc finger domain containing 2A)
- VWF (von Willebrand factor)
- CITED1 (Cbp/p300 interacting transactivator with ED-rich tail 1)
- OR52N2 (olfactory receptor family 52 subfamily N member 2)
- RGL4 (ral guanine nucleotide dissociation stimulator like 4)
- CCDC175 (coiled-coil domain containing 175)
- ZNF491 (zinc finger protein 491)
- NR2E3 (nuclear receptor subfamily 2 group E member 3)
- CAMK1D (calcium/calmodulin dependent protein kinase ID)
- ADAM11 (ADAM metallopeptidase domain 11)
- SHISA7 (shisa family member 7)
- KCNIP2 (potassium voltage-gated channel interacting protein 2)
- CASQ1 (calsequestrin 1)
- CRIP1 (cysteine rich protein 1)
- PXMP2 (peroxisomal membrane protein 2)
- OSCP1 (organic solute carrier partner 1)
- DCP1A (decapping mRNA 1A)
- APOBEC3D (apolipoprotein B mRNA editing enzyme catalytic subunit 3D)
- SLC16A14 (solute carrier family 16 member 14)
- PPP1CB (protein phosphatase 1 catalytic subunit beta)
- CCDC68 (coiled-coil domain containing 68)
- PDLIM7 (PDZ and LIM domain 7)
- FST (follistatin)
- GSDME (gasdermin E)
- KCND2 (potassium voltage-gated channel subfamily D member 2)
- FAIM (Fas apoptotic inhibitory molecule)
- TNFRSF12A (TNF receptor superfamily member 12A)
- TRA2B (transformer 2 beta homolog)
- GNG12 (G protein subunit gamma 12)
- PRKACA (protein kinase cAMP-activated catalytic subunit alpha)
- RNF11 (ring finger protein 11)
- VWA1 (von Willebrand factor A domain containing 1)
